Cyclosporin A-70 mg/kg in Corn Oil-Rat-Liver-0.25d
Rattus norvegicus, Enrichr library DrugMatrix

Set type: genes differentially expressed in rat or human cells and tissues after a compound
Resource: https://ntp.niehs.nih.gov/drugmatrix/

Up-regulated or higher (324):
Pdia4, Cth, Pon2, RGD1564906, Mst1, Eci3, Tmed9, Pon1, Txndc12, Cdkn1a, Cyp17a1, Emc3, Slc25a30, Nrep, Lrpprc, Rpl10a, Mpnd, Sparc, Sec22b, Vkorc1, Rpl32, Bet1, Uba2, Ap2m1, Timm13,
Cyp51, Psmb2, Psmd6, Suclg1, Hspe1, Rpsa, Rbm8a, Pdia3, Vtn, Shfl, Coq9, C9, Spcs3, Rbbp7, Amacr, Gabarap, Slc25a25, Onecut1, Adra2b, Serpina3c, Anapc2, Iars1, RGD1561181, Dcxr, Mapk14,
Ubl4a, Lage3, Ssr2, Serp1, Macrod1, Akr1d1, Rapgef4, Atp5f1d, Vps51, Itih3, Pmpca, Srsf5, Tuba1b, Tsku, Lipc, RGD1565157, Mrps5, Ifrd1, Atp5mc1, Uso1, Nradd, Hspb3, Dpys, Acly, C9h2orf69,
Atp5f1c, Shmt2, Swi5, Gsta2, Prdx4, Capn9, Myh9, Mvd, Aspg, Sigmar1, Sephs2, Btf3, Cdv3l1, Ctsc, Pmvk, Ccdc47, Pnrc1, Pcbp1, Tubb5, Bmal1, Asgr1, Copa, Upb1, Ppp1r3c, Tm9sf2,
Spp2, Tprg1l, Osgin1, Hspa5, Tln2, Psmb7, Tmem97, Eif3h, Fbp1, Sult2a1, Park7, Hmgcr, Tmem11, Ca3, Gmppa, Chka, Slc10a1, Yrdc, Uox, Akr1c14, Zfp354a, Rbm25l1, Mfsd2a, Slc34a2, Acsl1,
Scarb1, Pah, Asic3, Lamtor2, C3, Gk, Hexa, Furin, F10, Cyp3a18, Stard10, Bola1, Ndufb7, Pck1, Ehhadh, Nr0b2, Pxmp4, Wbp2, Idi1, Psmb3, Tpt1, Cyp2c22, Adora1, Arfgap3, Fkbp11,
Ndufb8, Mvk, Arl1, Slc38a2, LOC685548, Socs2, Ldhal1, Guk1, G0s2, Kcna2, Pls3, Cox7b, Fabp1, Ptpn7, Fam111a, Nupr1, Agpat2, Sec23b, Rabep1, Rai14, Tpst2, Pnp, Katnbl1, Cpt1a, Nme3,
Serpina3n, Hoga1, Slc3a2, Bsg, Bckdhb, Gnmt, Ppa1, Dph3, Tfg, Apobec1, Ufsp2, Pgap6, Pdk4, Raly, Mal2, Hikeshi, Syt2, Fabp7, Copb2, Nr1h4, Cyb5a, Adtrp, Cope, Havcr1, C17h6orf62-ps1,
Insig2, Tm4sf4, Lcat, Acadl, Hmox1, Rack1, Comt, Eif4a1, Mpc1, Apoa5, Ces1c, Ywhag, Adam10, Lamtor4, Arf4, Sc5d, Cks1b, Hacl1, Lamp1, Erp29, Srp68, Cavin3, Rpl39, Cyp3a23-3a1, Gstm1, Gsta3,
Manf, Eln, P4hb, Fgb, Lsr, G6pc1, Npc2, Luc7l2, Rpl18, Hsd17b6, Ap2b1, Rdh11, Gls2, Clu, UGT1A6, Alb, Snrnp25, Fads1, Selenow, Urah, Hsd17b10, Slc22a1, Nnt, Ccng1, Myd88,
Fndc3a, Anapc11, Ndufs7, Rps6, Unc5a, Acox1, Txn1, Ndufb5, Cox5a, Dnajb9, Mrps12, C1qc, Tmed2, Psmb10, Acads, Tmem39a, Rab6a, Lss, Cd302, Zc3h7a, Zfand6, Stx5, Mrpl15, Mgat2, Atp5f1a,
Naxe, Ghdc, Sod1, Ythdf1, Ubr7, Itih4, Hbs1l, Herpud1, Copz1, Gjb1, Avpr1a, Tram1, Mgmt, Ssr3, Ebp, Pgrmc2, Slc22a7, Ninj1, Nsdhl, Ctsl, Vps33b, Srd5a1, Yipf5, Serf2, Plekhb1,
Os9, Isca2, Clpx, Creld2, Gnpnat1, Cyp4f6, Spon2, Kdelr2, Rrp7a, Tmem248, Fads2, Rbis, Pcyt2, Tat, Apoe, Hacd2, LOC120101643, Mbl1, Slc66a2, Amigo3, Hmgcs1, Ibsp, Psmd4

Down-regulated or lower (276):
A2m, Acaa2, Acox2, Acsl4, Acta2, Adh1c, Adh4, Adi1, Adipor2, Adora3, Agxt2, Ahcy, Aifm1, Ak3, Akap4, Akr1a1, Akr7a3, Aldh3a2, Ang, Ankrd46, Anp32a, Aox1, Apcs, Apoa2, Apoc1,
Apoo, Arap1, Asgr2, Atp5mc3, Atp5pb, Atp5po, Azgp1, Banf1, Bcas2, Bkgd, Bpnt1, Bri3, Bzw1, C13h1orf115, C1h19orf12, C1qbp, C2, C4bpa, Capn15, Ccl6, Ccs, Cdc42, Cdc50a, Cdo1, CES5,
Chpt1, Chst10, Cideb, Cisd1, Cisd3, Cldn3, Clp1, Cmbl, Cmpk1, Cnn3, Coa5, Cox14, Cp, Cpne3, Crym, Csad, Ctdsp1, Ctsh, Cxcl12, Cxxc5, Cycs, Cyp1a2, Cyp2c11, Cyp2e1, Cyp7a1,
Dapk1, Dars1, Ddc, Decr1, Desi2, Dgat2, Dhrs3, Dhtkd1, Dlc1, Dmgdh, Dpp4, Dpyd, Dusp2, Ebpl, Echdc2, Ei24, Emc10, Enpp2, Ephx2, Erlin1, Etf1, Ethe1, F5, Faap24, Fam162a,
Fam98a, Fbxo9, Fetub, Fmo1, Foxa1, Fth1, Fyttd1, Gadd45a, Galnt2, Gamt, Gbe1, Gc, Gcgr, Gckr, Gclm, Glod5, Glul, Glyatl2, Grhpr, Gstt3, Gusb, Gys2, Haao, Hadhb, Hao2,
Hhex, Hmga2, Hmgn1, Hnrnpm, Hp, Hprt1, Hrg, Hrk, Hsd17b2, HSD3B, Hspa8, Icam1, Id2, Jade1, Kmo, Kynu, Lamp2, Lhfpl3, LOC679725, Lrp1, Lyplal1, Maob, Map3k12, Mdh2, Mgat3,
Mgat4b, Mgst1, Micos10, Mif, Mmp2, Mrpl16, Mrpl17, Mrpl18, Mrpl28, Mrpl32, Msrb1, Mtdh, Naxd, Ndufb11, Ndufs2, Nedd8, Nfe2l2, Nherf1, Nipsnap3a, Nit1, Nit2, Nlgn2, Nptxr, Nrbp2, Nt5e,
Numb, Orm1, Otc, Pbld1, Pcmtd2, Pecr, Pemt, Pgk1, Phb2, Pklr, Pld2, Plpp3, Popdc2, Ppp1cb, Ppp4r3a, Prdx1, Prkd3, Proc, Prph, Psma4, Psma6, Psme1, Pts, Puf60, Pxmp2,
Pyroxd2, Qprt, Rarres2, Rbp1, Retreg1, Retsat, Rfk, Rheb, Rida, Rmnd5a, Rnase4, Rnls, Rpl10, Rpl12, Rpl6, Rps10, Rps11, Rps15, Rps20, Rps3a, RT1-Da, Sars1, Sccpdh, Sdhb, Sdhd,
Selenbp1, Selenop, Septin9, Serpina3m, Serping1, Sert1, Slc22a18, Slc27a2, Slc2a5, Slc37a4, Slc40a1, Slpi, Smad5, Ssna1, Stac3, Stat3, Stbd1, Stt3b, Sult1a1, Sult1e1, Tacr1, Taldo1, Tardbp, Tars1, Tfrc,
Timm23, Tmbim6, Tmem176a, Tmem205, Tmpo, Tmt1a, Tnfrsf9, Trappc13, Tsc22d1, Tst, Txnip, Ube2b, Ugdh, Ugp2, Ugt2b15, Uqcrc2, Urod, Usp18, Vdac2, Vipr1, Vmp1, Wbp1l, Wfdc2, Zfhx4, Zfp36l1,
Zfx
